Organism: Homo sapiens
Source: CM4AI KOLF21J CRISPRi Gene Perturbation Atlas, Harmonizome

Up-regulated genes (272):
PRSS33, PMP2, PDE4DIP, MZB1, ATP1A4, CXorf49C, DOK2, SLC22A4, POM121C, GULP1, SPAAR, KCNJ4, HMCN2, PPP1R3G, TIGD3, CBLIF, ISM2, MYO1B, GOLGB1, BTNL8, THOC5, C2orf72, OR9H1, C3orf22, PNLIPRP2,
SCNN1D, AVP, HGD, WNT9B, PVRIG, NKX6-2, EFCAB8, DPRX, MAPK11, MLC1, IHO1, VMO1, SLC39A12, F11, SERPINE2, FAM9B, GREP1, FAM180A, RHOXF2B, SCNN1A, SCLY, C1orf105, KCNA3, NEUROD2, MYO18A,
GPN2, DSC1, CTXND2, CHRND, KLK2, TBPL2, CNOT9, ZNF404, DRC5, TNFRSF8, GLI2, SERPINB2, FYB1, ZFP57, RASL10A, H2AC11, SCARA5, UBE2U, GBA3, C1orf167, BCO1, SLC22A7, RGPD4, GUCY1A1, NCAM2,
VWA7, OXT, PDGFRL, LCP2, TMPPE, CPT1C, NOTCH2NLB, C22orf42, VSX2, FGF6, REEP1, ABCB1, FCGR2A, MGAT4D, BMPER, DZIP1, MCHR1, XCR1, POF1B, EFNA3, SMPX, ERVFRD-1, CFB, APOH, TLR1,
C18orf63, TENT5C, FGF11, ASGR2, CAPN11, GCOM1, SMIM10L2B, PUS7, PRICKLE4, DNAJC1, ZACN, NXF3, RAB2B, IER5L, COL19A1, TMC2, PSMB6, ST8SIA4, OR14A2, PHGR1, LRTM3, SLC4A2, SZRD1, GARIN1A, IFT54,
HS3ST6, MRE11, ZNF791, LTK, OAF, MTTP, USP26, DHRS13, ACKR1, OR56A4, PARP10, LY6G6D, RIPPLY2, LRCOL1, ZNF618, PENK, PLCXD1, TMPRSS5, ANKRD33, TECRL, CCR3, CHRNA1, XPR1, CITED1, RHEX,
S100B, JAML, TREH, MPP4, MYOC, SHCBP1, FBXL2, SCGB3A1, IZUMO2, NECAP1, PDZD9, MTMR11, FAM86B2, C2CD4B, TULP4, CBLC, CD8A, LOC124903372, RPS6KA3, GOLGA6B, XCL1, TTC38, ZCCHC12, EPHA5, TSGA10IP,
SPNS3, OPRK1, PAGE2B, PKDREJ, VIT, PAICS, CSNK1E, TLE4, CTAG2, IL4I1, DENND2A, HRH1, ABHD16B, FPR2, CELF6, PTH1R, PSMB8, GALC, CD274, DAZL, IL12RB1, SAMD9, CNDP1, TM4SF1, OR56A3,
PUS10, ARL8B, PROX2, TMPRSS12, C17orf113, CFAP65, HLF, C19orf67, PGAM2, LRRC66, LIPK, APOM, ERICH3, ADRB2, IRX1, LMNTD2, PROP1, TUFT1, ANXA9, C22orf39, B3GALT9, TMEM132D, LRRC37B, UBXN2B, TFEB,
DNAAF8, PTCD1, RGS8, ZBTB46, CKM, GRK7, ART1, COLGALT1, ZBTB20, AQP7, PDE7B, TNR, CNTRL, SLC16A11, SLC46A2, FETUB, GPHA2, ZNF888, BNC1, CAPN9, CLEC19A, AKR1C2, TCF3, GHRL, DPYSL5,
SLC5A12, DLX3, ADGRF5, NTSR1, ARNT2, FST, QRFP, OR2T8, ABCA9, ETV2, WFDC8, SCRG1, CD27, YIPF7, ARID4B, CSTA, ROPN1L, CD177, TUBA3D, RPE65, OR52H1, MYMK

Silenced gene: FBXL14
